Ro-04-6790
Homo sapiens, Enrichr library LINCS L1000 Chem Pert Consensus Sigs

Set type: genes differentially expressed after treatment with a drug or compound
Resource: https://maayanlab.cloud/sigcom-lincs/#/Download

Up-regulated or higher (246):
ACOX2 ACTN1 ADH5 ADIRF ADORA2B ADRB2 AHCY AKR1C3 AKR7A2 AMDHD2 AMIGO2 ANXA1 ARNT2 ATOX1 ATP6V1D BHLHE41 BIRC3 CA2 CAV1 CAV2 CCL5 CCNA2 CCNG1 CD27 CD3D
CD40 CD44 CD58 CD86 CDC25A CDC45 CDCA4 CDK14 CDKN2C CFAP20 CHN1 CLDN8 CLEC11A CLIC2 CNN3 CNPY2 COA1 COL15A1 COL16A1 COL1A2 COL7A1 CRK CSRP2 CST1 CST6
CX3CL1 CXCL10 CXCL9 DDX23 DHRS2 DHRS3 DHRS9 DIPK1A DLK1 DMD DNMT1 DTL EIF2S1 EIF2S3 EIF3G EIF5A EMX2 ENPP1 EPS8 ERAP2 ESPL1 ESR1 ETHE1 EXO1 FBXL12
FCGBP FGF13 FGL2 FHL2 FIS1 FKBP11 FKBP4 FN1 FTH1 FUCA1 FXYD5 GABRP GEMIN4 GINS1 GLTP GNAQ GPHN GPRC5B GPX1 GPX4 GRAMD1C GRB7 GREM1 GRHPR GSN
GZMH HBZ HLF HNRNPL HOXC6 IER5 IFI27 IGF2BP3 IKZF1 IL11RA IL13RA1 IL1R2 IL7R IMP3 ISG15 ITFG1 ITM2C JAM3 KCNN4 KIF2A KLRB1 KRT15 KRT7 LAMA4 LDHB
LEPROT LITAF LMO2 LOXL2 LPAR6 LY6E LYZ MAGEA12 MAGEA3 MAGEA6 MAGEB2 MARCKS MBOAT7 MDK MID1 MRPL4 MRPS16 MRTO4 MSMB MTHFD1 MUC4 MUC5AC MUC5B MYBL1 MYL6B
NAA15 NDUFB7 NID2 NLRP2 NPRL2 NT5E NTRK2 NVL OXTR P2RX5 PARP2 PAX5 PBK PCGF2 PDGFC PEG3 PIK3CA PIP PLA2G7 PLAAT4 POLD1 POLR1E POLR2I POLR2J2 POU2AF1
POU4F1 PPOX PPP1R3C PPP3CA PRIM1 PRKD3 PRSS12 PSCA PSMB8 PSMB9 PTGER3 PTPRK RACGAP1 RAPGEF3 RBPJ RCBTB2 RGCC RGS10 RIPK4 RMND1 RNF130 RPA2 RPP38 RRS1 RUNX3
SCUBE2 SFRP1 SHB SHC1 SINHCAF SKP2 SLAMF7 SLBP SLC16A1 SLC24A3 SLC2A10 SLC39A8 SLIRP SMAGP SMC1A SRC SSX1 STAR SUV39H1 TDP1 TENT5C TEX10 TFAP2C TFF1 TGIF2
THEM6 TIMM13 TIMM9 TLE1 TMEM243 TMT1A TNFRSF17 TOR3A TRIB2 TRIM14 TSPAN5 TST UBE2G2 UBE2S VTI1B WDR3 WEE1 WNT5A ZHX2 ZNF395 ZNF593

Down-regulated or lower (243):
PTPRE, TIMP4, BTBD3, DHCR7, MS4A4A, HMGCS1, SLC25A14, PPL, CHMP4A, SST, GPX3, LGR4, ERG, MCOLN1, UGDH, PERP, AGT, RAB6A, TNNC1, DHCR24, TM9SF2, PLS3, REG1A, PCSK1, OLFM4,
QDPR, MAP1LC3B, HIGD1A, IL33R, COBL, CEP70, LYVE1, AOX1, SERPING1, LUC7L3, RPS4Y1, RSF1, EIF2AK3, ZFAND6, ALDH1A3, VSIG4, PTX3, RNF167, HPRT1, TUBB2B, COCH, DACH1, TCIM, HGF, PCP4,
PCDH9, MYO5C, ASNS, GRIA2, ATP8A1, SPTSSA, SPATA20, ARG1, PKP1, NOTCH2NLA, RAP1GAP2, AHNAK2, G6PD, MAP7, HS3ST2, CXCL14, AREG, AAMDC, ENPP4, SNRNP70, SEL1L3, FLG, DNAJC10, FADS2, STK38L,
KLK11, ANXA5, PPARGC1A, MARCO, SLCO4C1, ZFP36, CBX3, CD55, ACKR1, KRT14, WIPI1, SPRR1B, ITPR3, ZNF589, ARPP19, CYP51A1, MYO15B, GGCT, PPM1B, GSTA1, NAV2, LUM, CEACAM6, KLK10, FUT1,
CAVIN3, CCN2, CXCL6, CALCA, KLF10, AGTR1, NMNAT2, HERPUD1, TDO2, USP9Y, SLPI, SLC7A1, CD302, PKM, LGALS3, CASP7, SERPINB2, DDX3Y, AGR2, ITPRID2, KRT6A, GLS, SMPDL3A, ITGAM, AK1,
SPRR2B, FGR, KRT6B, CLIC5, MYH11, HNRNPH1, LAPTM4B, DSP, LXN, CADM1, GALNT3, NAPA, KRT16, SERPINB5, CNPY3, ZIC1, PIK3C2A, SELENOP, BGN, RAB7A, TM4SF1, SOAT1, ANXA3, CEACAM1, EIF1AY,
CD300A, SLC47A1, MGAM, CSRP1, SLC25A13, RUBCNL, GRN, BIN1, NPTX1, STK26, TM4SF20, NOTCH2, VAMP2, CTH, AQP3, UFM1, CYP4F3, TAGLN, AGAP1, FKBP9, RBP4, HSPB8, CARMIL1, NRCAM, GSAP,
HMOX1, FLRT3, NNMT, CXADR, DBI, SPINK2, TNC, CRYAB, SLC7A5, MTCL1, JAG1, NR4A1, GSTA4, YBX1, AVL9, VPS4B, SEC16A, CALB1, ALDH3A2, TACSTD2, CLEC2B, F3, IFI30, TIE1, CDR2L,
PI3, ALG8, PLOD2, SLC19A2, TSPYL2, SFTPA2, NUP85, INSM1, C4BPB, HNRNPH2, THAP12, GRB14, CHAC1, GAB2, G0S2, MYL12A, GOLT1B, CST3, NPC1, DDIT4, CXCL5, MYL12B, KRT17, NAMPT, ASPN,
PLA2G2A, IDH3A, TPD52L1, DST, GCA, C1S, TPP1, CYCS, IDI1, KDM5D, LSM5, CFB, CXCL8, ELOVL5, PPP1R17, NDRG1, PAK1, ANPEP
